# TGFBR2_knockout_295_GSE45968

Organism: Homo sapiens
Source: Enrichr library Kinase Perturbations from GEO
Set type: genes differentially expressed after knockdown, knockout, mutation or overexpression of the named gene
Resource: http://www.ncbi.nlm.nih.gov/geo/

Up-regulated or higher (300):
ABCA7, ABCB4, ABHD17C, ABHD4, ACSBG1, ACSL6, ADARB2, AKAP4, ALDH6A1, ALPG, ANKRD24, ANKRD29, ANKS1B, AP3D1, AR, ARHGAP6, ARHGEF28, ARL4A, ARL8A, ASB18, ATF5, ATOH1, ATP2B2, ATP5MC2, AUH,
BBC3, BCAS2, BFSP2, BLNK, BTG1, BTN1A1, C16orf96, C19orf18, C1orf105, C1orf54, C1QTNF2, C7orf57, CAPN5, CAPN7, CASP9, CCDC28A, CCL1, CCR5, CD37, CDC16, CDC40, CDH7, CDKN1A, CELF3, CELF4,
CERS4, CFAP206, CHST2, CLDN1, CLEC3B, CMTM3, CNP, CNTN4, COL4A5, COLEC12, COMT, CPM, CRIP1, CRX, CRYBB1, CRYZL1, CSF2RA, CSMD3, CTHRC1, CTSD, CTSO, CUEDC2, CYP2J2, DBNDD2, DCN,
DDR1, DEAF1, DENND11, DGKB, DIAPH1, DLG2, DNAJC6, DNALI1, DPYD, DRD1, DUSP6, DYDC2, ECHDC3, ECI2, EDIL3, EEF1A2, EGFR, EGLN1, EIF3E, EIF4A2, EMC3, EPHA5, FAM117A, FAM161A, FAT2,
FBXO7, FFAR2, FGF19, FRMD8, FST, GAL, GALT, GATA6, GBP2, GCFC2, GK5, GLT8D1, GNS, GPATCH2, GPD1, GPRC5C, GRIA2, GTPBP8, HDAC2, HES6, HEXB, HMGCL, HMX1, HOOK2, HS6ST1,
HSF2BP, HTR1B, HTR1D, HVCN1, IAPP, IGFBP7, IL10RB, IL20, IL21R, IL22RA2, IL36R, INVS, ITPKC, IZUMO1, JKAMP, KCNH1, KCNIP2, KDM3A, KIF21A, KLF4, KMT5C, LAMA5, LAPTM4A, LDB2, LINGO2,
LMBR1, LPCAT2, LRBA, LRCH3, LRRC28, LUM, MAP3K8, MARCHF8, MBD1, MDFIC, MEIS2, MFGE8, MFSD6, MGAM, MIMS2, MPPED1, MSMO1, MTMR6, MTUS1, NAB2, NAPG, NDN, NEUROD4, NFE2L2, NFKBIA,
NICN1, NKX2-8, NMRK1, NOS1, NPTX2, NPY1R, OLFM2, OPRM1, OSBPL7, OSTM1, P2RX3, P2RX4, P2RY14, PATZ1, PCLO, PDCL2, PFN2, PGAP4, PLIN3, PLIN5, PLPPR2, PODXL2, POR, PPIC, PPM1K,
PPP1R3B, PPT1, PROC, PROZ, PRRT3, PRSS58, PRX, PTK2B, PTPRA, PTTG1IP, PUM2, RAB12, RAB9B, RAD51D, RAMP1, RCSD1, RETREG2, RFX3, RGS20, RIT1, RNF25, RPL13, RPL23, RPL3, RPL31,
RPL7, RPL9, RPS17, RPS23, RPS28, RPS5, RPS8, S100A6, SAMSN1, SAT2, SCARA5, SCN1A, SCNN1B, SDC1, SDF4, SELENOP, SEMA6C, SERPINB6, SH3RF1, SIGLEC10, SLC23A1, SLC25A27, SLC6A17, SLCO6A1, SMAD7,
SMIM1, SMIM14, SNX21, SNX32, SOCS1, SOST, SP7, SPG7, SRR, ST6GALNAC6, ST8SIA3, ST8SIA4, STPG3, STRADB, STX1A, SUSD2, SYNDIG1L, SYT12, SYT4, TAF7L, TBC1D22A, TBC1D32, TCN2, TFF3, THBD,
THSD7B, TLCD2, TMEM230, TMEM232, TMEM59, TNFRSF13B, TREM2, TRHDE, TRIM69, TRPM5, UCP2, UVSSA, VAPA, VARS2, VAV2, VGF, VILL, VSTM2B, WDR38, ZCWPW2, ZFP28, ZFP36L2, ZMYM5, ZNF316, ZNF775

Down-regulated or lower (300):
CUBN, RNF19B, ACADL, RHBDD1, PLAC1, PDCL3, RANBP1, SFXN1, TRIM6, COG6, TMX4, MTIF2, SUV39H1, C1QBP, BMPR1A, SLC30A5, ARID5A, TSPAN9, ACKR5, SLC6A16, SLC38A2, WDR76, LMO2, GDI2, GSR,
ACVR2A, SPRY1, GKAP1, GALNT4, RAN, CHIA, LTV1, TLL2, EPCIP, MCM7, PPARD, CNNM1, CAMKMT, ANGPTL1, DKC1, ITGA5, FCSK, IMP4, CLEC6A, OBI1, CCN1, DGCR8, WDR77, GHRH, SENP2,
KCNJ3, MAD1L1, CA3, EIF4A1, ODC1, SLC25A30, GRSF1, MS4A10, KLHL15, HSPB3, SUCLA2, CDC42SE2, IMPDH1, LIN7C, RASL10A, EXOSC10, TMCC2, TWF2, FEN1, EXOC6, NMRK2, SIAH1, NTN1, CDR2, KAT2A,
NHLRC2, EIF3D, USP50, LETM1, DRC12, THG1L, ARL5A, PPM1A, PRPS1, PKD2L2, PROKR2, PPAT, PHTF2, CCNE1, ACOT11, LMAN1L, FMR1, DBF4, TMED2, TRPT1, ADCY5, KIAA0513, PITPNB, ADO, CYP1B1,
POLD2, TMEM47, TUBA1B, PDZD8, SLC28A3, NDUFS1, RIOX2, NIPSNAP2, CDK5RAP2, CCSAP, XPOT, TSPYL5, SECISBP2, EIF4H, MSRB3, PSMC3, PTGES3, ADPRHL1, MCM2, SRM, MFAP5, ILF3, ATAD3A, ERI3, IL2RG,
ACSL1, CPLX2, IL1RAPL2, FOXM1, SLC38A4, NDUFAB1, NMT2, CNKSR3, PABIR2, OTUB2, HNF4G, EIF4E2, AZGP1, TIPARP, MOV10L1, TFF2, FXR1, OR5D16, ZFP3, UBAC1, AKNAD1, CCT6A, DLGAP1, ZNF180, GTF2A1,
PTCHD4, EFTUD2, ABCB6, B3GALT2, TBX1, PID1, SF3B4, MTHFD2, F12, RAVER1, CCM2L, WDR44, IMMT, FIBIN, MRE11, WDR43, UFSP1, PRKAR1A, FLI1, NUP210, PPIA, LYAR, FOXK2, GMPPB, AMDHD1,
AEN, LSM6, UBFD1, PCDHB1, CCDC85A, ABCF2, ENTPD5, PTGFR, APOBEC4, SMYD1, PRKCQ, CTNNBIP1, CDCA2, GPR65, NTRK1, DCUN1D4, ANAPC5, MAPKAP1, DIS3, PTOV1, SNX9, CHRND, ASB10, PDE1A, ATP5MC3,
TIMM17A, SDHB, NTRK2, EDEM1, FGF13, AGPAT3, TIGAR, TNFAIP1, FBXO5, TFAP4, DDX39A, ME1, LIMD1, SLC52A2, CRY1, PRODH2, VAC14, CGNL1, NRROS, FGF4, SCO1, UTP25, FGF6, CSE1L, GNAI1,
RRM1, CAGE1, NKAIN1, PPM1F, CDKN2C, VTI1B, ZDHHC24, EYA1, COQ7, AP3M1, GPAA1, PPP6R1, GART, LAP3, ARHGAP19, MSC, CACNB4, RNF4, MMD, GRK2, SLC25A5, STAM, OLFML1, RAD17, MARCHF11,
GALNT10, PRPF18, TAOK2, TMPO, ATP13A5, NCAPG2, ERCC3, NPDC1, CHSY3, DNAJB12, STK39, SPAG5, HARS1, SLC35F5, JCAD, SPCS3, GORASP2, COPB1, SMIM23, STK38L, PTPN22, GPR45, ZBED3, SLC4A1, LPAR1,
HSPA9, KIAA1191, MTUS2, ELAC2, FASTKD1, AKT2, SATB1, RIOK1, UBE2F, KDELR2, PFN4, RAD50, AKR1B1, ETF1, ERCC4, LBR, TM4SF1, TECRL, PGAM2, CGGBP1, TUBG1, HTRA2, ALG9, SYPL2, SRP72

Study: GSE45968
